Organism: Homo sapiens
Source: Harmonizome dataset Sci-Plex Drug Perturbation Signatures
Set type: drug perturbation
Association: gene-drug perturbation associations by differential expression of gene following drug perturbation
Measurement: gene expression by RNA-seq

Increased expression (500):
CTSD, TTC28, OVOL2, TFF1, NCOA3, TRIM37, THSD4, BCAS3, PPM1E, MSI2, GPRC5A, MALRD1, FUT8, PREX1, FLNA, TPM4, CYRIB, ST3GAL3, HIP1, RAD51C, RNF115, NRIP1, EXOC4, RHPN2, GPC6,
BRIP1, NBEA, PRAG1, MTCL2, MDGA2, GNB1, SLC25A25, ATP8B1, PHACTR4, DCAF7, SPIDR, SCUBE2, MPHOSPH9, UGDH, SERPINA3, R3HDM1, SACS, LARGE1, MAST4, GFRA1, B4GALT1, VMP1, ANKRD28, RBM6, PPM1D,
RERE, POGZ, LDLRAD4, TANGO6, TSPAN12, TUBB, GREB1, GRHL2, APRT, HECTD1, LGALS3, SP3, TTBK2, CLDN3, PGR, ELOVL2, LARP1, XPR1, CEP350, ATXN2, ELP2, SVIL, SPPL2A, ITGB5, EEIG1,
SLC24A3, PKN2, DSTN, PKIB, ATAD2, MAGI3, RNF19A, NSD2, CMSS1, SGMS1, ULK1, PTPRG, GIT2, RBL2, LRRFIP1, BAZ1B, RASA2, MLEC, NRG3, RABGAP1L, PATJ, MBOAT7, ACTN1, CELSR1, AOPEP,
ASXL1, NCOA1, GRAMD1A, CEP170, SLC35F5, PCNX4, ECE1, MTSS1, ST3GAL2, STC2, HS6ST3, EPHA6, MED13L, DIAPH2, SFXN5, TMEM120B, LITAF, ATOSA, PPM1G, FGF12, INPP4B, NCAM2, ATF7IP, RTN3, ARFGEF2,
ACTN4, CDYL2, SAMD12, COL5A1, RNFT2, PCNX1, EEF2, IDE, ZMYND8, BMPR2, STX8, BRI3BP, SPTBN1, MYO9A, DENND1A, DOCK4, ADIPOR2, TTC17, PDSS2, AHNAK2, RBL1, WAC, EPS15, FERMT2, RAB11FIP3,
MAP3K3, RIPK1, ABCA3, TMEM192, SLC6A14, ELOVL5, ATRX, ARSG, NKTR, SFXN1, VAV2, PRPF3, UBTF, ANXA6, GALNT15, SLC44A2, CYB561, ABHD12, TNRC6C, ARPC2, INVS, MTHFD1L, SLC39A6, SESTD1, RNASE12,
ZEB1, ZRANB3, HSH2D, TIMP3, AEBP2, CCNI, SCAI, MECP2, RABEP1, UBXN4, ENOX2, BASP1, PARP4, GOLGA2, FBP1, ATP2B1, QSER1, CAPN8, NCKAP5, DTNB, CTNND2, CLDN7, LCLAT1, TPI1, SREBF2,
CEP112, FCHSD2, SLC38A1, CUEDC1, LARP4, CBFA2T3, USP32, RMND1, ATAD2B, AUTS2, PTPRF, REV3L, SNX14, PLEC, CEP135, MYH9, PRKCE, VCL, GAB2, TNRC6B, CHCHD3, DPP8, RBM39, IKBIP, CLSTN2,
BTBD1, VKORC1, ITPK1, MAML3, UIMC1, TRAP1, PROC, NUCB2, SQLE, CLOCK, FKBP4, PTEN, FBXO11, POLK, SIPA1L3, DCAF5, NR4A1, PHYKPL, DIP2C, LOC102724023, PRR14L, SENP1, VASP, MAP4K5, ABHD18,
MYO1D, SRPK1, MIA3, BTF3L4, AMBRA1, GAPDH, PKM, GSTM3, PICALM, ICA1, SEPTIN9, NSMCE2, NR4A3, MICU1, CBR4, TULP4, P4HB, FARP1, CHD9, ATXN7, DMXL2, B3GALNT2, PEAK1, IARS1, XRN2,
HDGFL3, DYNC1H1, SERINC1, CDC27, TNPO3, GALNT6, DDHD1, RAD23B, ELAPOR1, NUP160, IMMP2L, LARP1B, ACBD3, NPEPL1, BTBD7, MAP7D3, IL27RA, RGS6, TOR1AIP1, LRPPRC, STXBP1, PDZD8, HADHB, NVL, RHBDD1,
SMC5, NPNT, ZNF43, PPL, SLC35D4, GTF2IRD1, C14orf132, PRELID1, AP1G1, RASGRP1, CCT4, TOP1, ZNF644, SIL1, VPS13A, RPS15, RPS6KA3, PEDS1, XPO5, TASP1, SERF2, CDK12, SSU72, GANAB, MAZ,
CERS6, USP7, NDUFS8, PDS5A, LRP10, DCBLD2, MTHFD1, NBPF15, TM9SF3, KRTAP11-1, PPP1R9A, RASSF8, HIF1A, DSTYK, TANC1, SLCO3A1, PAWR, IGFBP4, TLK1, SLC7A6, CD47, DGKH, KPNA6, SLC9A1, OLA1,
LIN52, TNFRSF11B, ZNF217, ANKS1B, STOM, ETFA, BCKDHB, SAP130, UBE2M, NT5DC3, ROCK2, ACBD6, CYB5B, RRAS2, GMDS, IER2, PTPN2, HSP90B1, MYOF, MAN1B1, ADGRA3, ZHX2, DENND5B, NIBAN2, SYNGR2,
FLOT2, ST8SIA4, MAGED2, NR2C1, SRRM2, STARD10, PER2, ERBB3, MRPS23, DOK7, NEK8, MGP, WDR12, SSH2, ARHGAP32, OSBPL10, SCAF11, ARHGDIA, SPG7, TRA2A, TPD52, CHN1, EGR1, RSL1D1, SEC62,
USP48, MAP3K2, CCND3, SH3KBP1, IMPDH1, METRN, PTP4A2, PRKCA, EPCAM, PTPRE, ZNF331, MUC16, PCYOX1, STK39, ACAP2, PPA2, CACNG4, MCM3AP, TRA2B, PCCA, MAP2K5, MUC1, TSC1, PRRC2C, DCAF6,
NAP1L4, LSG1, CSPP1, TEX2, RAB11FIP1, ZDHHC20, GRID1, MGA, C5AR2, HDAC8, RPL5, DNAJC1, AGO3, ATL2, ITPR2, GK5, TXLNA, GPRC5C, CDH18, ARL5B, RPS2, MAP2K2, PCM1, GOLIM4, HPRT1,
CABIN1, RB1, DGKD, PODXL, ZNF592, YME1L1, FAM193A, PABPC1, NUFIP2, SCFD1, PTGFRN, CD109, SNAPC1, UBE2I, RILPL1, PRKCH, P3H1, TEX14, PSMD1, RNF223, NME7, CDK5RAP2, GNAI2, OSBPL6, IP6K1,
NXNL2, RHOU, EXOC5, TTC21B, MED12, FNDC3A, PHTF1, CCDC88C, SRSF4, TMEM131, C5orf24, HSPA9, COX5A, CEMIP2, EFHC1, GNE, PRKCSH, PKNOX1, GOLPH3, SUCO, JADE1, NFATC2, KIAA0319L, CNPY2, H2AZ1

Decreased expression (500):
TANC2, AGR2, DSPP, NRCAM, GATA3, IGF1R, SYTL2, JARID2, APBB2, BPTF, ELOF1, SEMA3C, TUBD1, SDK1, ATXN1, CCSER1, IFI6, RPL13A, ANKRD11, KRT18, GNAS, RPS6, CUX1, CELSR2, GSK3B,
SULF2, MRPL13, NRP1, TRPS1, EVL, CSDE1, SYNE2, KDM2A, LRBA, DDX6, PRKDC, TMEM64, RPL12, CALCR, ATP1A4, AREG, PRR11, TBC1D9, SETD5, UBR5, NOS1AP, RUNX1, RAD51B, ESRP1, SORT1,
SPATS2L, RHOBTB3, HSPB1, FOXP1, SACK1B, ADAR, KRT19, HNRNPF, DTNA, IGFBP5, SLC1A5, TMCC1, CTCF, UBE2D2, MYO1E, TUG1, ILRUN, TUBA1B, EXOC6B, FOXO3, IRS1, FZR1, GNGT1, MAP4, BCAS1,
SCD, MYO6, RORA, SMAD3, HDLBP, KRT8, PAPSS2, ADGRG6, TRIM33, RAB2A, GPHN, CARMIL1, BAZ1A, RPL32, FAF1, SCAMP2, SENP6, TET2, SKA2, NPAS3, WSB1, XPO1, MAP3K1, UBC, MLPH,
PBX3, NFE2L2, ANK3, ITPRID2, RPLP2, STK38, KTN1, CADM1, CDK6, DSCAM, RPL4, PKP4, MEF2A, MAP3K20, C1orf21, NT5C2, HECW2, GATAD2A, ZNF638, NR2F2, RPL14, GOLGA4, CDYL, ATP9A, NCOA2,
STRBP, SLC39A11, ASPM, EPN2, IFI27, DCDC2, HLA-E, SEC11A, RPS6KB1, HSP90AA1, SERINC5, ANO6, PLXDC2, POLA1, DPYD, NDUFS5, AKAP9, PPDPF, SYNGAP1, OGDH, SNX6, CD81, AP3B1, TNRC18, PDIA6,
APPBP2, HIPK2, BMP7, ASCC3, EMP2, HACD2, NBAS, UBL3, DNM2, IFITM3, ARHGAP35, BICDL1, PIKFYVE, AAK1, RAB31, SLC25A24, EPB41L1, RNF168, SET, RDH11, DOP1B, BRCA1, EFCAB14, RPS25, TMBIM6,
KMT2C, TENM3, TUT7, ASAP2, HERC1, TPT1, STAT3, SOX4, ZNF721, NEBL, CFAP44, EEA1, CC2D1A, APLP2, PIK3C2A, CLDN4, R3HDM2, NHSL1, SPAG9, SHANK2, HELZ2, CHD4, ARID4B, HIPK1, BCL9L,
KDELR1, RPL35A, MIS18BP1, MYO1B, PITPNC1, H2AC6, TENT2, FGF13, TMTC2, SLC9A2, SETD2, ACTG1, ERBB4, ARID2, DHX15, NACC1, AKAP1, RPS17, PA2G4, LONP2, FAU, SMC4, MARCHF6, RPS19, USP15,
PTBP1, RPS27, CAND1, BCAS4, RBM33, KPNB1, C6orf141, RPS29, GDI2, ISG15, EIF2AK2, ATXN7L1, MCCC2, LMBR1, THRB, EIF4G2, SMG5, UBE2R2, LPCAT1, TNPO2, UTRN, WASF2, PFKL, PFDN4, ALCAM,
TLK2, ABR, TMEM260, TOM1L2, NPM1, DNMBP, MPP7, MIPEP, HERC4, N4BP2L2, MEGF9, MBNL1, PTGES2, ZHX3, PCSK6, RTN4, ADPGK, TMEM18, HIBADH, FBXO42, ITGB6, RPS4X, STARD13, GNA14, PHACTR2,
GALC, FHIT, NUP205, TRAPPC12, NIPBL, RPS16, TRIO, SRRM1, NFE2L1, PIK3CB, CEP128, MYO5C, NME1, CDC42SE1, HDHD3, LDLRAD3, NRBP1, SLX4IP, NUP62, DKK1, AGO2, MARK2, CHCHD2, H1-10, DYNC2I2,
AHCTF1, LRIG1, PLEKHA7, STAT1, ATP11C, DLC1, TK1, KIAA0586, CMIP, NCOA6, GPD1L, SLC25A43, RBM4, MAN2A1, KAT6B, KRT80, SPOP, PARD3B, SNX29, BICDL2, PSMB1, ISG20L2, UBE3C, SPIRE1, RPS14,
CDC14A, CAMK1D, TSC22D1, DIAPH1, RPLP0, RPS20, EPHA7, HERC6, PNISR, MASTL, ABL1, TSPAN31, RRBP1, CLTA, NAV1, USP14, TMEM164, ARHGAP24, AP2M1, CAMK2D, EPB41L5, CNOT6, UBA6, SF3B3, MROH1,
PARP14, FRMD5, TBC1D22A, CSNK1A1, ERBIN, MACF1, PSMB4, PTPN14, SERBP1, KCNK6, KIF14, MYO16, DYM, SEC61A1, MBTPS1, ALMS1, CENPP, ISOC1, HSP90AB1, ZSWIM6, TMLHE, THOC7, MB21D2, DCLK1, ENSA,
TMSB4X, ASH1L, DHX32, LDLR, RBMS1, PRC1, ARHGAP21, RC3H2, SARS2, ZNF394, BZW2, SCD5, CHRNA5, MBD4, TSTD1, BMPR1A, CLIC1, USP9X, SEPTIN7, GYS1, RAD21, RAPGEF2, PPP6R2, NOL11, FBXW8,
NF2, STAG2, TPR, JUND, RYK, FAM120B, NIPAL2, KBTBD2, RPS3, UBE2E3, ZNF675, PAPOLA, CERCAM, YWHAB, THRAP3, CTNNB1, TCEAL4, TPM3, NECTIN2, GNG5, MFSD8, MYO19, RDX, MYO5A, TTC3,
EDEM3, DNAJC21, SUCLG2, FAM177A1, USP25, CCDC47, TACC3, ZNF791, SYNPO2, CROCC, MXD1, GCC2, DPP3, OTULIN, HNRNPA3, COPA, RFWD3, SCRN1, IDH2, TMED8, WASHC4, DRAP1, NDUFS1, UGGT1, NPEPPS,
POM121C, CLINT1, CHD8, XPOT, MEIS1, POTEF, THOC2, NPLOC4, ESR1, UGCG, ATP2C2, CTSA, TRAM1, MOB1A, PPP1R12A, PAK4, INO80D, PCLO, NIPSNAP1, INPP5A, RPL35, MYL6, BTN3A3, MRPS25, POLR3C,
CRABP2, TACSTD2, FXYD3, LAPTM4A, SLC38A10, NOLC1, PMP22, NASP, CDT1, OGT, HSBP1, FAM193B, KMT5B, TFF3, PAF1, ENAH, SEC23A, TOR1AIP2, KLF3, DLGAP5, BBS9, SLC44A1, YY1AP1, MRI1, FOXK1

Gene list: MCF7_GSK-LSD1 2HCl_10nM_24h
GSK-LSD1 2HCl 10nM perturbation in MCF7 cell line at 24h timepoint (Sci-Plex)
